CPC006 HA1E 24H-bibr1532-80.0
Homo sapiens, Enrichr library LINCS L1000 Chem Pert

Set type: genes differentially expressed after treatment with a drug or compound
Resource: https://clue.io/

Up-regulated or higher (18):
ADH5, APOBEC3G, ASRGL1, C2CD5, CAPG, CDH3, CYP2W1, DRD2, ENDOU, FBXO9, JUN, KIAA0753, KRT12, PRDM16, RASGRP2, RBM15B, SNCA, TACC2

Down-regulated or lower (32):
NOTCH1 CIZ1 DPF2 CRIM1 ARHGAP35 HEBP1 DLGAP4 XBP1 ANXA11 SERPINA6 CUL4B FDFT1 ARSD DPYD DRAM1 GCAT POP4 LYRM1 AKR1C1 ANKRD2 ITCH ARID1A ATG3 AIMP2 DRD1
CBFA2T2 DSG2 CUL5 P4HA2 BATF CACNB1 ASMT
